# CPC014 A375 6H-ei-328-10.0

Organism: Homo sapiens
Source: Enrichr library LINCS L1000 Chem Pert
Set type: genes differentially expressed after treatment with a drug or compound
Resource: https://clue.io/

Up-regulated or higher (76):
ABHD2 ABR ACO2 ADCK2 AK2 AP2S1 APC2 APOE ARHGAP33 ARHGAP35 ARRB2 ATP1A1 ATP2C1 AURKA BCLAF1 BIRC5 C11orf71 C5 CARMIL1 CASP1 CCDC59 CD81 CENPS CFH CMC2
CNPY2 COIL COLGALT2 COPZ2 CRKL DICER1 EN1 EP300 ERG ESR1 FAIM FBXL12 FN1 GOLGA1 GYG2 HNF4G HNRNPA3 HOMER2 IGFBP1 IGFBP2 INVS ITM2B KIF18B KIRREL1 LAP3
LILRB3 MELK METTL16 NABP1 NKAPD1 NR0B2 NR2E3 OLFML2B PMP22 PRCP PTK2B PTPRF RHOV SIRT3 TBC1D1 TG TGFB2 TLCD3A TNFRSF25 UBE2C UTP14A UTP25 VIPAS39 YIPF2 ZC3H7B
ZNF586

Down-regulated or lower (34):
- COPS2 (COP9 signalosome subunit 2)
- TALDO1 (transaldolase 1)
- DAXX (death domain associated protein)
- EFCAB11 (EF-hand calcium binding domain 11)
- ZNF783 (zinc finger protein 783)
- ZNF862 (zinc finger protein 862)
- IGF2BP2 (insulin like growth factor 2 mRNA binding protein 2)
- SESN1 (sestrin 1)
- CAPNS1 (calpain small subunit 1)
- AKT3 (AKT serine/threonine kinase 3)
- GIPC1 (GIPC PDZ domain containing family member 1)
- FOXG1 (forkhead box G1)
- CA2 (carbonic anhydrase 2)
- PIK3R3 (phosphoinositide-3-kinase regulatory subunit 3)
- HSPA1A (heat shock protein family A (Hsp70) member 1A)
- CLDN18 (claudin 18)
- C2CD2 (C2 calcium dependent domain containing 2)
- IFNA14 (interferon alpha 14)
- FASTKD2 (FASTK mitochondrial RNA regulator 2)
- KIAA0509
- H2BC8 (H2B clustered histone 8)
- ANGEL2 (angel homolog 2)
- CDK12 (cyclin dependent kinase 12)
- ZNHIT2 (zinc finger HIT-type containing 2)
- TEAD3 (TEA domain transcription factor 3)
- EGFR (epidermal growth factor receptor)
- CYP2A7P1 (cytochrome P450 family 2 subfamily A member 7 pseudogene 1)
- AAGAB (alpha and gamma adaptin binding protein)
- ASAP2 (ArfGAP with SH3 domain, ankyrin repeat and PH domain 2)
- EPAS1 (endothelial PAS domain protein 1)
- ATP2B2 (ATPase plasma membrane Ca2+ transporting 2)
- ELAVL1 (ELAV like RNA binding protein 1)
- ALDH9A1 (aldehyde dehydrogenase 9 family member A1)
- JADE2 (jade family PHD finger 2)
